Silenced gene: RBM3
Species: Homo sapiens
Database: CM4AI KOLF21J CRISPRi Gene Perturbation Atlas, Harmonizome

Up-regulated genes (231):
FPR3, CYP26B1, B9D2, SPINT4, SRM, BTN3A2, SLC6A19, GCNT3, CPLX1, KCNE3, SLC5A11, CTSF, SLC6A18, LRRC55, PSORS1C1, JAK3, PDE1B, FAM187B, KRT15, TEX48, PPEF1, TMEM176B, NPFFR1, FANCD2, PTH2,
NPIPA3, CXCL3, MFAP4, RBM10, TMEM45B, HDX, TTC9B, GABRR1, CRYBA1, FAM174B, CA7, TAS1R2, MRGPRX3, OR52H1, TAS2R46, TPBGL, CIITA, CHST5, CCDC150, GJA3, RASL10B, C8orf74, CHAMP1, DPYSL3, CHMP2B,
DMTN, TRIM15, HUS1B, IGFL2, LRRC71, SLC7A8, IBSP, PAX7, MSMP, DBNDD1, SEMA3D, CEP295NL, ATPAF1, CCDC47, MYH13, PITX2, MUC17, ZNF366, TMEM217, ZC3H11B, ADGB, LMX1A, SPATA18, MEF2B, PSTPIP1,
MED21, WFDC1, DRC5, ECEL1, GABRB1, LTB4R2, RHOXF2B, CRYAB, P2RY8, TMEM132C, TFR2, PAQR7, ARHGDIG, UNC45B, ASAH2, CTRL, ADGRG7, TRIB1, SOAT2, ISM1, ERVH48-1, PAK2, CYP2C9, SDS, SLC25A45,
OXGR1, LOC122539214, SPI1, IRF8, PTCRA, APOH, KLRK1, MLH1, ACP4, DCST1, ZCCHC2, TTC16, KLHL18, MNAT1, RPA4, EBLN1, SP6, RPS12, TTLL10, CARD18, C10orf90, SUPT5H, ISLR, IL12A, PTRH2,
CFAP97D1, FNDC1, E2F3, MAEL, RPL36AL, OIT3, GRAP2, KXD1, CRYAA, DYDC1, PNRC1, CFB, TTLL8, TBXA2R, ADH1A, TCN1, MS4A1, CLEC5A, C6orf58, MS4A4A, CLIC3, DCT, LBH, TRIM71, SPATA25,
PRR18, LRIT2, GCKR, IFITM10, PKD2L1, MAP1A, TEF, ZC3H12D, TBX21, SLC13A4, RSPH4A, UBE2L6, H1-0, CALML6, REN, CDKN2A, UQCR11, ORM2, PLAAT2, SLCO2B1, C11orf42, CA12, TRIM60, ZSCAN10, SLC35G5,
RPS13, GPR62, IPCEF1, PPP4R1, CCN5, A1CF, DLGAP2, USP34, DPY30, EPX, PRH2, PRR15L, ANKRD39, HIGD2B, AKNAD1, ENPP1, AKAP1, SLC22A9, CYP17A1, DDB2, FGF17, RPS16, TSSK4, PRDM6, TATDN3,
KLC1, ADAMTS18, PBOV1, CFAP99, DNASE2B, KIF19, SELP, THTPA, STX11, HNF1A, MORN5, MB, AGTR1, BDKRB1, SLC27A5, LDHC, IGFL3, ACKR1, PIK3R6, ACSL5, ZNF346, GPER1, ALKBH3, RNF112, APOL3,
NT5C3A, FCHO2, ETV3L, CCDC27, SLC9C1, CIMAP1B
